Gene list: IQ 1_SW 900
Species: Homo sapiens
Database: Harmonizome dataset Tahoe Therapeutics Tahoe 100M Perturbation Atlas
Description: IQ 1 perturbation in SW 900 cell line (Tahoe Therapeutics)
Set type: drug perturbation
Association: gene-drug perturbation associations by differential expression of gene following drug perturbation
Measurement: gene expression by RNA-seq

Increased expression (100):
- FN1 (fibronectin 1)
- FTH1 (ferritin heavy chain 1)
- GAPDH (glyceraldehyde-3-phosphate dehydrogenase)
- NRG1 (neuregulin 1)
- CYP1B1 (cytochrome P450 family 1 subfamily B member 1)
- HLA-B (major histocompatibility complex, class I, B)
- ASPH (aspartate beta-hydroxylase)
- HMGA2 (high mobility group AT-hook 2)
- STC2 (stanniocalcin 2)
- SFTPA2 (surfactant protein A2)
- CALR (calreticulin)
- B2M (beta-2-microglobulin)
- HSP90B1 (heat shock protein 90 beta family member 1)
- ACTG1 (actin gamma 1)
- TMSB4X (thymosin beta 4 X-linked)
- TMSB10 (thymosin beta 10)
- HIPK2 (homeodomain interacting protein kinase 2)
- VEGFA (vascular endothelial growth factor A)
- P4HB (prolyl 4-hydroxylase subunit beta)
- HSP90AA1 (heat shock protein 90 alpha family class A member 1)
- FTL (ferritin light chain)
- LIMCH1 (LIM and calponin homology domains 1)
- ENO2 (enolase 2)
- AKAP12 (A-kinase anchoring protein 12)
- LOXL2 (lysyl oxidase like 2)
- EXT1 (exostosin glycosyltransferase 1)
- HIVEP2 (HIVEP zinc finger 2)
- INTS6 (integrator complex subunit 6)
- KCNMA1 (potassium calcium-activated channel subfamily M alpha 1)
- LOC102724023 (glutamine amidotransferase class 1 domain containing 3B)
- SOX4 (SRY-box transcription factor 4)
- PITPNC1 (phosphatidylinositol transfer protein cytoplasmic 1)
- GRB10 (growth factor receptor bound protein 10)
- QSOX1 (quiescin sulfhydryl oxidase 1)
- FOSB (FosB proto-oncogene, AP-1 transcription factor subunit)
- IFI27 (interferon alpha inducible protein 27)
- TMED9 (transmembrane p24 trafficking protein 9)
- LMNA (lamin A/C)
- MRPS6 (mitochondrial ribosomal protein S6)
- SRRM2 (serine/arginine repetitive matrix 2)
- CRIM1 (cysteine rich transmembrane BMP regulator 1)
- ZSWIM6 (zinc finger SWIM-type containing 6)
- MCL1 (MCL1 apoptosis regulator, BCL2 family member)
- PTMA (prothymosin alpha)
- SEMA4A (semaphorin 4A)
- PPP1R15A (protein phosphatase 1 regulatory subunit 15A)
- HLA-A (major histocompatibility complex, class I, A)
- EFNA5 (ephrin A5)
- ATP2B1 (ATPase plasma membrane Ca2+ transporting 1)
- CD55 (CD55 molecule (Cromer blood group))
- CTSB (cathepsin B)
- CDH11 (cadherin 11)
- RNF213 (ring finger protein 213)
- FLNA (filamin A)
- SLC38A2 (solute carrier family 38 member 2)
- ENO1 (enolase 1)
- IFI6 (interferon alpha inducible protein 6)
- SLC5A3 (solute carrier family 5 member 3)
- HERC4 (HECT and RLD domain containing E3 ubiquitin protein ligase 4)
- PALLD (palladin, cytoskeletal associated protein)
- SMAD3 (SMAD family member 3)
- IGFBP3 (insulin like growth factor binding protein 3)
- S100A10 (S100 calcium binding protein A10)
- DUSP6 (dual specificity phosphatase 6)
- SLC35F3 (solute carrier family 35 member F3)
- NR3C1 (nuclear receptor subfamily 3 group C member 1)
- PLCB1 (phospholipase C beta 1)
- GLIS3 (GLIS family zinc finger 3)
- MT2A (metallothionein 2A)
- ITGA1 (integrin subunit alpha 1)
- DOCK5 (dedicator of cytokinesis 5)
- RASAL2 (RAS protein activator like 2)
- BASP1 (brain abundant membrane attached signal protein 1)
- TGFB1 (transforming growth factor beta 1)
- NTN4 (netrin 4)
- MLPH (melanophilin)
- CAMK1D (calcium/calmodulin dependent protein kinase ID)
- NFE2L1 (NFE2 like bZIP transcription factor 1)
- MAPKAPK2 (MAPK activated protein kinase 2)
- SLC16A3 (solute carrier family 16 member 3)
- NFATC2 (nuclear factor of activated T cells 2)
- CTBP2 (C-terminal binding protein 2)
- SAMD4A (sterile alpha motif domain containing 4A)
- SEPTIN9 (septin 9)
- TPT1 (tumor protein, translationally-controlled 1)
- ITGA3 (integrin subunit alpha 3)
- EEF2 (eukaryotic translation elongation factor 2)
- PDE4D (phosphodiesterase 4D)
- RPL31 (ribosomal protein L31)
- TCIM (transcriptional and immune response regulator)
- EGFR (epidermal growth factor receptor)
- FOS (Fos proto-oncogene, AP-1 transcription factor subunit)
- SHB (SH2 domain containing adaptor protein B)
- CLIP2 (CAP-Gly domain containing linker protein 2)
- FHL2 (four and a half LIM domains 2)
- AEBP2 (AE binding protein 2)
- AGPAT4 (1-acylglycerol-3-phosphate O-acyltransferase 4)
- PSD3 (pleckstrin and Sec7 domain containing 3)
- TSHZ2 (teashirt zinc finger homeobox 2)
- NR4A2 (nuclear receptor subfamily 4 group A member 2)

Decreased expression (100):
NAMPT, HIF1A, CENPF, HSPA5, ZNF292, RBPJ, AHR, ERO1A, ITGA2, OGA, NEK7, CANX, RNF145, NAP1L1, RBM39, NPM1, PTGS2, ETNK1, LCORL, GOLGA4, PUM2, UBR5, MAP4K4, GPCPD1, MARCHF6,
RICTOR, FNDC3B, EPS8, ANLN, SPAG9, MIS18BP1, XPO1, MAP3K2, WAC, TM9SF3, JMJD1C, ELL2, ASPM, TFG, KMT2E, ARID4B, PSMD14, NUP58, SUCO, RAB8B, ITGB1, TOP2A, LUC7L3, BIRC6, GOLT1B,
SEPTIN7, HELZ, CDC73, KDM3A, CD109, MAP4K5, TAX1BP1, PPP1CB, TENT2, UBA6, IRAK3, RPS6, YME1L1, RTN4, FNBP1, RLF, DHX15, PTPN12, HNRNPA2B1, UGCG, TAF1D, SRPK2, FAM168B, TRA2A, MNAT1,
PNISR, CAPZA1, BTAF1, MKI67, RO60, AP3B1, NIPBL, TPX2, ARID2, USP12, USP3, PABPC1, COG5, CEP350, ARL6IP1, ACSL3, SP3, RPS2, MATR3, RAB18, RAB3GAP1, CARD16, DIAPH3, PICALM, HNRNPU
